Gene list: BRD-K45842176_-666_HA1E_6.0_h_10.0_um
Species: Homo sapiens
Database: Harmonizome dataset LINCS L1000 CMAP Signatures of Differentially Expressed Genes for Small Molecules
Set type: small molecule perturbation
Association: gene-small molecule associations by differential expression of gene following small molecule perturbation
Measurement: gene expression by L1000 assay

Increased expression (69):
SLC1A4 MTSS1 TMEM158 RPS6KA2 RGCC CTSB LMO3 SHB IGFBP6 NOP53 SCN3A ASNS DIPK1A PSAT1 HERPUD1 FEZ1 VPS72 SLC1A5 ZNF589 TRIB3 INSIG1 VEGFA SULF1 HMOX1 THY1
MBOAT7 MTHFD2 SCD CEMIP NMU MICAL2 FHL1 NKX3-1 CEBPB PCP4 PCK2 ISOC1 DUSP1 SLC3A2 CD52 A2M SH3BGRL PSG5 STC2 AARS1 DDIT4 SERPINB2 PLPP3 CA12 1060P11.3
CBS COL3A1 PHGDH VSNL1 JCHAIN RPS5 SCGB1D2 ARHGEF2 NR1H2 SLC7A11 CXCL10 CHAC1 PTN FST MAP7 HLA-DQA1 GMPR TPSB2 TPSAB1

Decreased expression (38):
AHNAK2 C7 CBX6 CD24 CFLAR CHL1 CIAPIN1 CLU CXCL14 CXCL8 DDX3Y FLRT2 FRZB GATM GCH1 GNAI1 GSTM3 GYG1 HOXC6 LAPTM4B MAGEA3 MMP9 NFIB NPTX2 NR2F2
PPARGC1A PRKCH PRPS2 PRR7 RNF167 SLC35F2 STOM STX1A TCN1 TFRC TM4SF1 WWTR1 ZYX
